Gene list: CPC006 RMUGS 6H-nsc 95397-10.0
Species: Homo sapiens
Database: Enrichr library LINCS L1000 Chem Pert
Set type: genes differentially expressed after treatment with a drug or compound
Resource: https://clue.io/

Up-regulated or higher (50):
CDHR1 CLCN7 DTL HCRTR2 UBE2C ABCC6 ALDOB CD55 ALDH6A1 GNA11 FMO2 ZXDC ESR1 EHMT1 CEP97 CA5BP1 LAGE3 SYNGR3 STX1A PRKAR1B PRKAR1A ARHGAP25 ZXDB ADCY2 CASKIN2
CDKN2A HEBP2 PTK2B EP300 CLDN7 ABCC8 ERLIN1 ANKRD12 TP53BP1 TM9SF3 AJAP1 CLN3 ZWINT EDEM3 CCDC93 STUB1 AMDHD2 ASRGL1 DDX17 SLC25A16 IFNA2 CACFD1 CD81 AMZ2 ACTB

Down-regulated or lower (35):
AFF1, ANK1, AP1S1, ATF5, C1orf35, CAPG, CD63, CLEC16A, CORO1A, CYP51A1, DUSP6, ELAVL1, ENDOU, FTSJ1, GATA3, H2BC8, HBS1L, HRH3, ITFG2, ITGA2B, KCNA3, KIF17, KIF3B, KLF9, LDB3,
NPEPL1, NSUN5, NUDT2, PGAM1, PIP4K2A, REEP4, SYNRG, TANK, TGFB2, VAMP3
